NFE2L1 KO MOUSE GSE867 CREEDSID GENE 893 UP
Mus musculus (genes given as human orthologs), ChEA3 benchmark signatures

Content: genes that go up after a single transcription factor is knocked out, knocked down or overexpressed (GEO study)

Genes (332):
ABCG1, ABRACL, ACAA2, ACLY, ACO2, ACSL5, ACTG1, ACTN1, ACTR2, ACTR3, AHCYL1, AHNAK, AKIRIN2, AKR1A1, ANK1, ANP32B, ANXA1, ANXA11, ANXA5, AP3B1, APBB1IP, APOBEC1, APP, ARFGAP2, ARL2BP,
ARL6IP1, ARPC2, ARPC3, ATP5F1A, ATP5MK, ATP6V0C, ATP6V1B2, ATP6V1D, B2M, BASP1, BECN1, BLNK, BROX, BTF3, C1QB, C1QC, C4A, CADM1, CALM2, CAMP, CAPZA1, CAVIN2, CBFB, CCNL2, CD47,
CD53, CD72, CD74, CD9, CDT1, CDV3, CHCHD3, CHD4, CLCA1, CLPTM1L, CMIP, CNOT1, COG6, CORO1A, COX17, COX6A1, COX7C, CPT1A, CRELD2, CSNK1A1, CTBP1, CTDSP2, CTSS, CUL3, CYB5A,
CYB5R4, CYFIP1, CYTIP, DAZAP2, DDX17, DDX39B, DIP2B, DNAJC7, DNAJC8, DSTN, DYNC1H1, DYNLL1, EEF1A1, EID1, EIF1, EIF3M, ELANE, EPN1, EVI2A, EWSR1, EZH2, F11R, FAM107B, FCF1, FLII,
FTH1, G3BP1, GAS5, GATM, GBP3, GLMP, GLTP, GNAI2, GNAS, GNG5, GORASP2, GP1BB, GSK3A, GSTO1, GYPA, H2AX, H2AZ2, H2BC4, H3-3B, HAT1, HCK, HDGF, HDLBP, HIF1A, HNRNPA2B1,
HNRNPD, HNRNPM, HP, HSP90AB1, HSP90B1, HSPA5, HSPA9, HSPD1, HSPE1, IFI30, IFITM3, IGKC, IGLC2, IL10RB, IL1B, IQGAP1, IRF8, ISOC1, ITGAX, ITGB1, ITGB2, ITM2B, ITM2C, JAK1, JARID2,
JCHAIN, JUND, LAMP1, LAPTM4A, LAPTM5, LARP1, LCN2, LCP2, LGMN, LILRB4, LIMS1, LMO4, LST1, LTF, LY86, MACF1, MANF, MAPK6, MARK2, MATR3, MBNL1, MEF2D, MGST1, MIA2, MPEG1,
MPO, MRPL18, MSRB1, MTHFS, MTPN, MXD4, MYADM, MYH9, MYLK, NAA60, NCKAP1, NDFIP1, NEK7, NOMO1, NPM1, NPY, NR2F6, NUDT3, OGA, P2RX4, PABPC1, PARP2, PCBP2, PCNA, PDCD4,
PDIA3, PGK1, PGLYRP1, PLA2G12A, PLAC8, PLEC, PLK4, PLTP, PNP, POLR2A, PPIA, PPP1CC, PPP1R21, PRKAR1A, PRM1, PRPF8, PRTN3, PSMA3, PSMA6, PSMD1, PSME3, PSME3IP1, PTK2B, PTMA, PTPN1,
PTPN22, PTTG1IP, PUM2, QDPR, RAB11B, RAB18, RAN, RANBP1, RASA3, RASSF5, RBBP4, RBBP7, REEP5, RGS2, RHOA, RMND5A, RNASEK, RNF10, RNF11, RPL23A, RPL37, RPL37A, RPN2, RPS11, RPS15A,
RPS6, RSRP1, RTN4, S100A11, S100A6, S100A8, S100A9, SAT1, SELENOT, SEM1, SERINC3, SERP1, SET, SH3BGRL, SKAP2, SKI, SLC25A39, SLC25A4, SLC3A2, SLC66A3, SLMAP, SMC4, SMOC2, SNRPG, SNU13,
SNX3, SNX4, SNX9, SPATA13, SPIC, SPTBN1, SRP9, SRRT, SRSF11, SRSF2, SRSF6, STMN1, SUN2, SURF4, SVIL, TAB2, TCEAL9, TGFBI, TIMP3, TLE3, TLN1, TMED10, TMEM230, TMOD3, TMSB4X,
TOP1, TPM4, TPT1, TRA2B, TRIM27, TUBA1A, TUBB3, TXNDC16, TXNL4A, TYROBP, U2AF2, UBA5, UBB, UBE2R2, UIMC1, UQCRB, UQCRC2, VBP1, VCAM1, WBP1L, WIPF1, XPO7, YBX1, YBX3, YWHAG,
YWHAH, YWHAQ, YWHAZ, ZFAND5, ZFP36L1, ZFPM1, ZMIZ2
